Organism: Homo sapiens
Source: KnockTF
Method: differential expression after knockdown or knockout of a transcription factor or cofactor; direction is not given

Most changed genes, in the source's order (500):
NTS, RGS18, HBZ, APOA2, LRRC31, SHISA3, LHX8, IMPG1, KLRC4, SCGB1A1, GTF2A1L, RP1, AHSG, TBX22, RFPL1S, CIB4, PCOLCE2, HYDIN, HBE1, PCBP3, GJB2, ALB, ABCG5, HCN3, CHAT,
CST9, FLJ13224, IFI44L, MNDA, ITIH2, RBP2, FAM131B, RBM24, SPAG6, IGFBP1, SOX9, AGBL1, G0S2, HEATR4, KIR3DL1, FCAMR, RXFP2, CYS1, ZNF750, SALL1, MYOZ1, LOC400891, CYB5R2, PYGM, TMEM200A,
SCG3, CXCL13, COL6A3, GPHB5, PCDHA10, TMEM130, TAC1, FXYD7, UGT2A3, RIT2, LOC647323, CRB2, LIN28B, DNMT3L, DUSP2, R3HDML, ADAMTS14, ALDH3A1, ANKRD7, VENTX, RSPH1, SPIC, SLC6A12, ENPP6, FSTL5,
RP1L1, TEX13B, STAT4, SPAG17, BBOX1, LY6G6E, UMOD, JAKMIP1, MT4, LOC1720, CD1D, ABCC6P1, STMN2, SLC19A3, CSRP3, ZFP57, RAC3, CDK5R2, HYAL6P, H3C8, RAD21L1, HBM, C16orf54, H3C1, PARP15,
ZFP2, BTNL8, DPPA2, LCN2, PROP1, SEC31B, HMX2, CCDC27, GC, ZSWIM2, GPR19, PEBP4, GCNT3, APOB, RNASE2, ZIC3, DUSP21, NLRP7, ZIC5, NOG, SHF, CBLIF, CCDC83, SPEM2, PIWIL4,
OR10J1, GPR183, MAGEA11, BARX2, RTP4, ITGB7, TMEM191A, TTC29, REN, IL9, ASCL3, LANCL3, TAS2R39, TAS2R16, SLCO6A1, TECRL, VSTM2A, SLC25A41, PWWP3B, BANF2, CAP2, GFI1, C20orf173, DNER, TMPRSS12,
SLC17A3, PPP1R14C, TLX3, LOC100289230, LOC100129935, LOXHD1, FGG, GNGT1, MYOM2, APLNR, CCDC140, DTX1, MC3R, H2BC3, SFTA3, ANXA10, LEFTY1, CAPZA3, ASIP, FREM2, PANX3, MYF5, GASK1A, ZNF366, LRRC19,
SLC17A1, NKX2-8, SLC32A1, COMP, OXER1, PVALB, NLRP11, VAT1L, MSC, BLID, DUSP9, CHRM4, SPATA12, UGT2B4, H4C13, H2AC8, ANKAR, PLSCR2, FSCB, CAPN12, IGLL1, ZNF549, KRT37, INAVA, ADRA1B,
MYF6, DRD4, PLCXD3, SV2C, MAST1, PDZRN4, OR7A10, CDX4, RSPO1, TCF24, MRPL45P2, CBFA2T3, EMP3, GDAP1L1, ADGRG7, CDH17, NGF, TAS2R41, ELFN1, POU5F1P3, LILRP2, PHYHD1, MMP13, CCR3, KRT19,
HMHB1, MYO1H, C9, CC2D2B, SLC9A9, LRP1B, TDRD6, SPINK13, POU4F2, CXorf65, CDH1, LGI1, CHD5, ADRA2A, CTCFL, SLC6A18, KCNT2, FAT1, FABP3, C1orf105, LOC100294362, HRC, SCUBE1, BMP5, CCL24,
HSD11B2, ZPLD1, OR7C1, GRIN2A, DMBX1, ANKLE1, KLRC3, ODAPH, SPRR1A, HS3ST6, H4C9, TREML2, ATRNL1, LOC283731, UNC45B, PRAME, PCDHGA1, KLRA1P, ANKRD23, SLC26A8, FAM3B, RSPH4A, SERPINA6, LOC100130331, DLEU7,
IZUMO1, SOSTDC1, LOC284294, PRAP1, IL12A, CFAP47, KRT2, SORCS3, TMEM31, H2BC1, CHCT1, XIRP1, PRG3, LOC152225, RNF215, BCAR4, LYZ, HEPACAM2, RPL13AP17, EPHX2, CNTF, NKX6-2, FOXF2, C11orf16, IGFL1,
CYP4F8, LOC100268168, LINC01600, LOC574538, THBS2, ZNF575, PTH2R, XCL1, KRTAP4-1, KLK11, SELP, TSPAN8, UNC80, ICAM4, NLRP14, LGALS12, COL21A1, ACOT12, KCNH8, VSTM1, RAB37, FLJ39080, SPACA4, C4BPB, SLITRK6,
HORMAD1, SLC5A4, MEP1A, GPR62, DQX1, CALML6, GBP5, JAM2, LILRB5, SLC35F4, OR1F2P, EFNB1, ADCY8, NRG4, ZMYND10, AFP, CLRN3, PMFBP1, ATOH1, PNOC, CCDC142, GPR3, DEFB108B, FETUB, TGM7,
AIM2, MINAR1, FKSG29, C9orf50, C5orf46, HES6, ADAM30, GNG13, CA3, FGF19, JCHAIN, DLX1, TEKTL1, ADGRF2P, KRTAP1-5, S100A12, C1QC, SCEL, EGF, CHRND, KRT40, TXK, HCN1, DCAF12L2, ZMYND12,
SBK1, HPGDS, ELOVL3, AZU1, SPATA4, IRS1, GALNTL6, CARMIL3, MIR622, IL22RA2, SLC7A14, FBLN2, IL17RE, AQP6, SPMIP8, CCL16, MAL, CYP4F22, FRRS1, CECR7, ACP5, ANKRD24, HCRTR1, IL10RA, SPATA1,
OR7A17, CTNNA2, TERB2, BMP3, ZC3H12D, KIF12, POU4F3, SLC6A1, MS4A6E, ALX1, SOD3, ART3, LOC283194, DMRTA2, FSIP2, DACT2, MC5R, RAB40A, WT1, SERPINA4, KIF25, CHRNG, RTN4RL2, MYH6, H1-9P,
FGF9, ADAM7, SEMA5A, ELOVL4, GABRR3, PRSS50, C3orf36, LOC285847, FOLR3, MX1, CCL8, DSCR4, RYR2, CPO, IL17F, TRAPPC14, DCLK3, DMGDH, DGCR6L, L1CAM, TEX14, EOMES, GPRC5D, GPR171, RAPSN,
CWH43, ANKRD22, FBXO17, RNASE11, CEBPE, RPE65, LRFN5, GRIA1, VSIG10L, HHAT, MCOLN2, ATG9B, ZNF80, FBXL8, PDE3B, KRTAP4-2, NPAS1, LEKR1, FUZ, ELSPBP1, GPR25, CLEC3A, FAM9A, LOC339568, SHBG,
DHDH, S100A8, TMEM207, TLR5, ATXN8OS, SYNPR, ANKRD34C, DOC2A, FAM170B, FCGR2B, CLC, ADGRF1, TMEM169, LOC284798, MAEL, GDF2, KRT9, STAC, LOC100132356, REM2, WNT1, SOX30, INSM2, PSCA, CCR9

Perturbed factor: NR2F2 (DataSet_01_07)
